Organism: Homo sapiens
Source: Enrichr library Kinase Perturbations from GEO
Set type: genes differentially expressed after knockdown, knockout, mutation or overexpression of the named gene
Resource: http://www.ncbi.nlm.nih.gov/geo/

Up-regulated or higher (300):
NRXN1, TMT1A, FEN1, ASRGL1, ZBTB44, EPB41L2, DEK, VPS41, GRN, SYNJ1, ACTL7B, HEXA, SFR1, CYBA, ANAPC1, ATG4C, HAUS4, ZWILCH, SPAG5, IDH1, PAQR8, CRYZ, SEC14L2, DZIP3, DAZAP2,
GINS1, UBE2T, RRM1, ATAD2B, TOB1, CCNA2, RPL5, KLHL24, MKI67, POLA1, RFC2, CDCA5, OSBPL1A, RTN3, RFX2, ACADL, EEIG2, FRMD4A, MAD2L1, ERI1, GPCPD1, YWHAQ, PHAF1, MEX3B, CKAP2,
P2RY14, CHFR, RAC1, SHISA5, TCEAL9, LYSMD3, TPRG1L, CENPN, CNPY2, IRF2, DOCK8, EIF2AK3, APPL2, CTCF, MCM2, CDK19, KLHDC3, CFAP210, NFE2, BPHL, GLOD4, TCF19, ETFDH, SMIM13, WASHC3,
HEMGN, STIL, IL18, CHEK1, SUMO3, PHF1, RACGAP1, SMARCA5, TSPAN32, SELENBP1, DNAJC8, HERPUD2, TMEM151A, CNOT8, PLA2G15, UBA2, RPA1, FAABTP, TIPIN, KDSR, ZMYM5, LPCAT1, SLC2A5, NRIP1, CCR5,
USP47, PRPF6, MELK, MCM6, COX7A2L, POLA2, MAP1LC3B, SACM1L, ARID4A, RFC4, FBXO30, C5orf24, STRN, NUP93, FANCD2, CDCA3, IK, PTPRC, FCGR2A, KIF2A, BUB1, MDH1, RBM39, GAS2L3, RPS24,
NDUFB5, DCAF12, NOP53, ING1, TPP1, COG7, NXPH4, MCM10, CAPN7, ITM2B, KIFBP, DDB2, PANK1, TNRC6B, IDH3B, FAM76A, PASK, MAP7, CASP2, ARID2, DCPS, C5orf34, KIF22, AURKB, MSH2,
CKS2, NDFIP1, HECA, TBC1D23, TRAPPC11, HEXIM1, PDE3B, CASD1, CRLF3, PGK1, MAF1, LEPROT, USO1, GINS4, IP6K1, ITSN1, NCAPH, ABHD4, ZKSCAN3, ACVR2B, CNOT1, EZH2, NSUN3, CKLF, PRKAR1A,
MINDY2, FIRRM, CHAF1B, C4orf46, TOP2A, XPO1, SMC6, ARHGAP1, HSDL1, ERLEC1, ATP5F1D, ATP5PO, C11orf65, PDZK1IP1, E2F8, PGM2L1, UBXN7, PDLIM1, STXBP5, CELF2, CLK4, PTEN, TTC33, FZR1, CHD2,
H2AZ2, SMC4, PINK1, STYX, RBM41, IQGAP3, TERF1, GTF2B, COLEC11, RPA3, CD207, KLF6, PJA2, ALKBH3, SNAPIN, KNTC1, UBN1, UBE2H, LBR, ACAT2, SRPK2, SNX14, RBM44, CENPF, TRAPPC2,
CENPQ, SLF2, GADD45A, ZSCAN21, SLC18A2, B2M, TMEM64, SPNS2, FBXO33, ATM, DNMT1, EMSY, ITGA2B, CNTROB, SKA2, CORO1B, SLC17A5, DNAJC9, TNFAIP2, NME7, MSH6, C16orf54, USP9X, TNKS, CREBL2,
RNF130, GOPC, INPP5B, SVIL, STAG1, LRRC40, CKS1B, MYL12A, GMPR, IPMK, ASNSD1, CMAS, RBL1, GNPDA2, NEIL3, DNAJB4, FIGNL1, CXCR4, EEF1A2, SLC30A9, GMNN, RBM43, ROGDI, NXPE3, CROT,
SIX4, IL24, MCM7, CDC42SE2, AKAP13, TPX2, PCMTD1, CLCC1, GIMAP8, RGS18, CCNG2, TUBGCP2, ABCB10, RETREG1, SPCS3, UFL1, DNASE1L1, MSH3, PDPR, HEATR5A, MCM3, RRAGC, SLC35A5, RPRD1A, CTDSP2

Down-regulated or lower (300):
ABHD17C, ABITRAM, ABL2, ACACB, ADGRE1, AFG2A, AKAP8, ALPK2, AMD1, ANXA5, ARFRP1, ATF6, ATP8B2, BAZ1A, BBS12, BCAP29, BEND3, BNIPL, BOD1, BRD7, BRIX1, CAPG, CAV3, CCND2, CCR4,
CCT4, CCT5, CCT6A, CD244, CDC42SE1, CDCA4, CEBPB, CELSR2, CERS6, CISD3, CLCN1, CMTR2, COQ10B, CPSF3, CSNK2A2, CYP11A1, DDX39B, DDX51, DENND2B, DESI2, DIMT1, DKC1, DOK2, DUS1L, DUS2,
EDA2R, EEF1E1, EIF1AX, EIF2S3, EIF3G, EIF4EBP1, EIF4G1, EIF5B, ELOA, EMC6, EMILIN2, ENC1, ESF1, ETS2, F2RL2, FAM110C, FAM185A, FAM3C, FASTKD3, FBXW7, FKBP1A, FLNA, FUT8, GADD45B, GARS1,
GCSH, GJA4, GLI1, GLRX, GMFB, GPC1, GPR176, GRPEL2, GSPT1, GSTCD, HCFC2, HILPDA, HS3ST1, HSP90AA1, HSPA8, HTRA2, IARS1, IPO4, IRF2BPL, IRX2, JAK2, JMJD6, KARS1, KIAA0930, KLHL21,
KRR1, LARP4, LATS1, LIF, LIMA1, LIPT2, LRFN2, LRRC47, LTK, LTV1, LZIC, MAK16, MAN1A1, MAP2K3, MAP2K6, MAP3K14, MARS2, MAST4, MCAM, MCL1, MED12L, METRNL, METTL6, MGAT4A, MGME1,
MICU3, MINPP1, MIX23, MOB4, MORN3, MRAP, MRPL19, MRPL50, MRPS18B, MRPS31, MYDGF, MYO1C, MYO5A, NAA50, NDUFAF4, NFATC2, NFIL3, NFKB1, NHP2, NIF3L1, NIFK, NIP7, NKAPD1, NKX2-1, NME1,
NOCT, NOL8, NOP2, NOTCH2, NT5C3A, NUCLEOLIN, NUDCD2, NUDT4, OLA1, OR51E1, PATL1, PCBP1, PDCD1LG2, PDCD2L, PFDN4, PFKFB3, PGAM5, PGS1, PHB2, PHLDA1, PIK3CB, PITPNB, PLTP, POLE3, POLR1D,
POLR1F, POP5, PPA1, PPP2CA, PPP2CB, PPP4R1, PRAG1, PRKAR2B, PRXL2B, PSMD12, PSMD7, PSPN, PTK2B, PTPRU, PUS7, PUS7L, PYY, RAB10, RAD23A, RASA2, RBBP6, RBM34, RBM45, RCL1, RCN1,
REG1B, REPIN1, RHOQ, RIOK3, RMC1, RNF19B, RO60, RPF1, RPP14, RPS10, RPS17, RPS25, RRP1B, RSBN1, RSL24D1, RTN4, RUNX3, SAMD8, SCAF4, SEC24A, SELENOI, SELL, SENP2, SET, SGMS1,
SHC1, SHMT1, SLC16A6, SLC25A37, SLC25A4, SLC25A5, SLC35B2, SLC39A14, SLC7A1, SLC9B1, SNX24, SOAT1, SOCS3, SPP1, SPRED1, SPRTN, SRP19, SRPK1, SRSF7, SRXN1, STT3A, TAF4B, TAF9, TASOR2, TBL2,
TBL3, TBPL1, TFPT, TGS1, TIMM10, TIMM23, TIRAP, TLE1, TMEM119, TMEM132A, TMEM185B, TMEM209, TNFRSF9, TPCN1, TRIM8, TRMT10C, TSHZ1, TSLIG3A, TSPAN5, TTC19, UBASH3B, UBC, UBE2V2, UCK2, UCP1,
USP39, USPL1, UTP18, VAPA, VCL, VGF, WDR4, WIPF1, XPO4, XPOT, YTHDF2, YWHAZ, ZDHHC13, ZFP36L2, ZNF281, ZNF326, ZNF451, ZNF519, ZNF706, ZP1, ZPR1, ZRSR2, ZSWIM7, ZWINT, ZYG11A

Gene list: JAK1_druginhibition_165_GSE38335
Study: GSE38335
